# K562 TUCIDINOSTAT 10NM 24H

Organism: Homo sapiens
Source: Enrichr library Sciplex Drug Perturbation Signatures 2025
Set type: genes differentially expressed after treatment with a drug or compound
Resource: https://jaspar.elixir.no/

Up-regulated or higher (499):
ABCA7, ABCC5, ACER3, ACSM3, ACSS2, ACTG1, ACVR1, ADAMTS14, ADD3, ADGRB3, ADGRE2, ADGRL1, AFDN, AGFG1, AHNAK, AKAP12, ALDH1A2, ALKBH1, ANAPC16, ANAPC5, ANKH, ANKRD27, ANP32B, ANXA11, ANXA4,
AP3M1, APBA2, APOE, ARAP3, AREL1, ARG2, ARHGAP35, ARL8B, ARPC2, ASAP1, ASCC3, ATAD2, ATG5, ATP2B1, ATP2C1, B2M, BABAM2, BACH2, BCAS3, BMP2K, BRD3, BRD4, BRI3BP, BSG, C1D,
CADM2, CALM2, CALN1, CAMKMT, CARD11, CASP8AP2, CCNI, CD2AP, CD53, CD63, CDC27, CDC42BPA, CDC42BPB, CDC73, CDK17, CELF1, CEP290, CHD1L, CHEK2, CHST11, CLCN3, CLSPN, CNNM2, CNOT6L, COG4,
COLGALT1, COPA, COPZ1, COX5B, COX6A1, COX6C, COX7A2, COX8A, CPEB1, CPED1, CREB3L2, CSDE1, CST3, CSTF1, CSTF3, CTSB, CUX1, CYB561, DARS1, DAXX, DAZAP2, DCAF16, DCHS2, DDB1, DDOST,
DDX17, DDX39B, DDX49, DDX56, DDX6, DENND5A, DHCR7, DHX9, DLG1, DLG5, DMD, DNAJC1, DNAJC6, DNAJC8, DOCK6, DSCAM, DUSP16, DYNC1H1, ECE1, EDEM3, EGFL7, EIF3B, EIF3D, EIF3I, EIF3K,
EIF4B, EIF4G1, EIF4G3, EIF4H, EIF6, ELOB, ELOVL6, EMC1, EMC3, ENO1, ENOX2, EPB41, ESRRB, EXO1, EXOC6, EXOC6B, EZR, FAM13A, FAM178B, FAM184A, FAM20B, FANCI, FBXL20, FBXO28, FCGR2A,
FDPS, FER, FHIT, FLNA, FLNB, FLNC, FNBP1, FNDC3B, FOXO3, FOXP1, FSCN1, FUCA2, FXYD5, GALM, GALNT10, GALNT6, GAPDH, GATA1, GDE1, GLG1, GLO1, GLUL, GMPR, GOLGA4, GOLIM4,
GPAT3, GPATCH8, GPC5, GRB10, GYPE, H2BC8, HAUS2, HBA1, HBA2, HBE1, HBG1, HBG2, HBZ, HDLBP, HIP1, HLA-E, HMBS, HNRNPA1, HNRNPD, HOMER2, HS3ST3A1, HSD17B11, HSP90AB1, HSPA4, HSPA5,
HSPG2, ICA1, IDH2, IFNAR1, INTS1, INVS, IQCB1, ISG20L2, ITGA5, ITPR1, JARID2, JMJD1C, JPT1, KDELR1, KDELR2, KEL, KIAA0319L, KIDINS220, KIF16B, KIF5B, KIFC3, KRCC1, KRT18, KRT19, KRT8,
KYNU, LAMP2, LAPTM4B, LAPTM5, LDLR, LIN9, LLGL2, LNPEP, LOC112694756, LUC7L3, LYL1, LYN, MAML2, MAN1A1, MAP1B, MAP2K1, MAP2K5, MAP3K4, MAP7, MAPK14, MAPKAPK2, MARCHF7, MCF2L2, MCM3AP, MCM7,
MDN1, MECP2, MECR, MED13, MED13L, METTL16, MGAT5, MICU1, MIDEAS, MOB1B, MOV10, MTA3, MTDH, MUSK, MYBL2, MYLIP, MYO3B, NACA, NCOA1, NDUFV3, NEBL, NFE2L2, NIBAN1, NKTR, NLK,
NMU, NOC2L, NOL4L, NONO, NOP56, NOSTRIN, NR3C1, NR6A1, NSD2, NSD3, NUDC, NUMB, NUP62, NVL, OCIAD1, OS9, OSBPL9, OTUD5, P4HB, PABPC1, PARD3B, PDE11A, PDIA6, PDS5A, PEAK1,
PEX14, PFKP, PGPEP1, PHF8, PICALM, PIK3CB, PIK3CG, PISD, PITX1, PKM, PLCB4, PLEC, PLEKHA2, PLEKHH2, POC1B, POGLUT3, POLA1, POLR1A, POLR2A, POM121, PPP1R16B, PRDX5, PRKCB, PROS1, PRR14L,
PSPH, PTBP1, PTH2R, PTK2B, PTP4A2, PUM1, PUM2, QPRT, RAB10, RAB11FIP1, RAB11FIP3, RAB22A, RAB27A, RAB31, RAB5A, RABGAP1L, RAC2, RAN, RAPGEF1, RARS1, RARS2, RASA2, RBBP7, RBM15, RBM20,
RCC2, REPS1, RFWD3, RHAG, RHOBTB3, RIPOR3, RNASET2, RNF213, RNF24, RNF38, RNFT2, RNGTT, RPL23, RPL3, RPL34, RPL35, RPL37A, RPL38, RPL4, RPL5, RPLP1, RPN2, RPS12, RPS14, RPS17,
RPS18, RPS23, RPS27, RPS28, RPS6, RPS8, RREB1, RTF2, RTN4, RUNX1, RYBP, SACK1A, SAMD8, SASH1, SBF2, SCAND3, SCD, SEC24D, SEMA7A, SERINC1, SERP1, SERPINB9, SESN2, SETD2, SFTPA2,
SGMS1, SH2B3, SHISA5, SIMC1, SLC20A1, SLC25A37, SLC29A2, SLC35D4, SLC37A3, SLC6A8, SLX4IP, SMG7, SMURF2, SNAP23, SND1, SRGAP2, SRGN, SRP54, SRPK2, SSR3, SSRP1, ST3GAL2, ST6GAL1, STIL, STING1,
STK24, STMN1, STXBP3, STXBP5, TAL1, TANC2, TBC1D5, TBL1XR1, TCF3, TEC, TESK2, TFDP2, TFRC, TGM2, TGOLN2, THEM4, THRB, TIMP1, TLN1, TM7SF2, TMC6, TMEM135, TMEM144, TMEM164, TMEM217,
TMEM41B, TMSB10, TMSB4X, TNFAIP8, TOX4, TP53BP1, TPI1, TRIM33, TRIM37, TRIP12, TRIP4, TTL, TUBB, UBB, UBE2D3, UBL4A, UBXN7, ULK4, UNK, UQCRH, URB1, UROD, USP11, USP15, USP32,
USP4, VCL, VCP, VEZT, VGF, VIM, VKORC1L1, VPS13C, VWA8, VWDE, WDR12, WDR33, WDR75, XPO1, XRCC6, YWHAZ, ZFYVE9, ZMYND8, ZNF397, ZNF609, ZNF652, ZNF787, ZNRF1, ZNRF3

Down-regulated or lower (500):
AAK1, ABHD12, ABHD18, ABL1, ABO, ACACA, ACAP2, ACO2, ACSL3, ACTR3B, ADAM17, ADAM9, ADAMTS3, ADGRV1, ADSS2, AFF4, AFG2A, AFG3L2, AGO2, AGO3, AGPS, AHCYL2, AK1, AKAP11, AKR1A1,
ALG5, ANGPT1, ANK3, ANKIB1, ANKRD17, ANLN, ANO6, ANP32A, ANTXR2, AP2B1, AP3B1, AQR, ARFGEF2, ARHGAP21, ARHGAP24, ARHGAP6, ARHGEF11, ARID1B, ARIH1, ARL15, ASH1L, ASPM, ATAD2B, ATAD3A, ATAD5,
ATF7IP2, ATG7, ATP11C, ATP2A2, ATP5MG, ATP6V0A1, ATRX, ATXN2, ATXN7, BAZ1B, BAZ2B, BCAT1, BCL2L1, BCR, BDP1, BICRAL, BLTP1, BNIP3L, BPTF, BTF3L4, CASS4, CBFA2T3, CBFB, CCDC57, CCDC88A,
CCDC91, CDC14A, CDK13, CDK6, CDK8, CDKAL1, CEMIP2, CENPF, CENPP, CEP192, CEP350, CEP85L, CHD7, CHD9, CHORDC1, CHPT1, CIZ1, CKAP5, CLASP1, CLIC2, CMC4, CMIP, CNKSR3, CNOT1, CNTNAP2,
COG5, COMMD10, CORO1C, CRPPA, CSE1L, CTBP2, DBT, DCAF10, DCAF7, DDX46, DGCR2, DHX30, DIAPH1, DIAPH3, DIDO1, DIP2B, DMXL2, DNA2, DNAH14, DNAJA1, DNAJC3, DNAJC9, DNM2, DOCK11, DPP7,
DTNBP1, E2F3, EEF1A1, EFTUD2, EGLN1, EHBP1, EIF2B3, ELAVL1, ELF2, ELP4, ENOSF1, ERGIC1, ERI1, EXOC4, EYA3, EZH2, FAF1, FAF2, FAM120A, FAM13B, FAM168B, FAM222B, FAR1, FBH1, FBXL17,
FDFT1, FGD6, FOXJ3, FOXK1, FOXK2, GALNT2, GALNT5, GAPVD1, GCLM, GFM1, GFPT1, GGA2, GLYR1, GMEB1, GNAQ, GNB1, GNPDA1, GPHN, GSK3B, GTF2I, GTPBP4, H3C4, HDAC5, HECTD1, HERC1,
HERC2, HERC4, HLCS, HMBOX1, HNRNPA2B1, HOOK3, HP1BP3, HSP90AA1, HSP90B1, HYCC1, IGF2BP2, ILRUN, IMMP2L, INO80, IPO7, ITCH, ITFG1, ITSN2, JAK1, KAT2B, KCNH5, KCNQ5, KDM2A, KDM3A, KDM4A,
KIAA0586, KIAA1958, KIF13A, KIF14, KIF20B, KIF2A, KIF2C, KLHDC10, KMT2C, KMT2E, KNL1, LARP4, LARP4B, LBR, LIN28B, LNPK, LONP2, LRP10, LSG1, LTN1, MAPK1, MBD5, MBNL1, MEF2C, MEIOB,
METAP2, MGA, MIA3, MIB1, MICAL2, MKLN1, MMAB, MOB3B, MPHOSPH9, MPV17, MRPS31, MSH3, MSI2, MTCH2, MTHFD1L, MTMR14, MTOR, MYCBP2, MYO16, MYO18B, MYO9A, MYO9B, MZT2A, N4BP2L2, NARS2,
NCOA2, NCOR1, NEMP1, NETO2, NFAT5, NFATC3, NFKB1, NFX1, NGLY1, NIPBL, NLN, NMNAT1, NMT1, NOA1, NOL9, NPLOC4, NPRL3, NQO2, NRF1, NUCKS1, NUP107, NUP153, NUP214, NUP98, ODF2,
OLA1, OPA3, OSBPL3, OSBPL8, OXNAD1, P3H1, PACS1, PAFAH1B1, PALS2, PAN3, PARK7, PARN, PARVB, PBRM1, PCDH9, PCNT, PDE3B, PDE7A, PDIA5, PDS5B, PHACTR4, PHB1, PHF19, PHF20, PHF21A,
PHKB, PIP5K1C, PKN2, PLCL1, PLEKHA5, PMEPA1, PPIB, PPIL2, PPM1E, PPP1CA, PPP2R2D, PPP2R5C, PPP2R5E, PPP6R2, PPP6R3, PRAME, PRELID2, PRKAA1, PRKX, PSMA1, PSMD5, PSME4, PTBP2, PTBP3, PTCD3,
PTPN7, PUS7, PUS7L, QKI, R3HDM2, RAB28, RABEPK, RAD51B, RANBP1, RANBP3, RANBP9, RAP1B, RBM26, RC3H1, RCC1, RCSD1, RHOT1, RICTOR, RNASE3, RNF41, RORA, RPL19, RPL23A, RPL28, RPL30,
RPRD2, RPS6KA5, RTL10, RTN3, SBNO1, SCAI, SCFD1, SCN9A, SCYL2, SEC63, SEL1L, SEMA3A, SENP5, SENP6, SEPTIN9, SETD5, SFMBT2, SFSWAP, SGCG, SHPRH, SIK3, SLA2, SLC12A2, SLC20A2, SLC2A13,
SLC35F5, SLC6A6, SLC7A11, SLCO2B1, SMARCC2, SMC5, SMCHD1, SMIM44, SMYD3, SNAP29, SNX19, SORCS1, SOS2, SOX5, SPIDR, SPTBN1, SREBF2, SRRM2, SRSF4, SSBP2, SSBP3, SSH1, SSR1, ST8SIA6, STARD3,
STARD8, STAT5A, STAT5B, STK4, STRN3, STXBP1, SUGP2, SUPT6H, SYNJ1, SYNJ2, TAC4, TACC3, TAF2, TASOR2, TBC1D22A, TBC1D4, TCERG1, TCF12, TCF20, TCF25, TCF7L2, TENM1, TET3, TEX15, TFPI,
THOC1, THOC2, THRAP3, TIMELESS, TLK2, TMED10, TMEM181, TMEM41A, TMEM63A, TMEM87A, TMPO, TNPO2, TNRC6B, TOP3A, TRAK1, TRAPPC8, TRIM24, TRIM27, TRIT1, TRNT1, TRPM7, TSC22D2, TSLIG1, TTC17, TTC7B,
TUBB6, TUBGCP4, TXNRD1, TYW1, UBA2, UBE2D2, UBE2G1, UBE2R2, UBE2V2, UBE2Z, UBE3A, UBE3C, UBE4B, UBTF, UPF3A, URB2, URI1, USP24, USP34, UXT, VAPA, VGLL4, VPS8, VTI1A, WAPL,
WDFY2, WRN, WWOX, XIAP, XPO7, XPR1, YES1, YTHDF2, YWHAQ, ZC3HAV1, ZCCHC7, ZEB2, ZFAND3, ZFPM2, ZFR, ZMYM2, ZMYM4, ZNF124, ZNF148, ZNF215, ZNF280B, ZNF292, ZNF644, ZNF804B, ZYG11B
